MGS1207 Murine age8wk gastroc casting immobilized d7 v contralateral control GSE25908
Mus musculus, Enrichr library SysMyo Muscle Gene Sets

Study: GSE25908
Set type: genes differentially expressed in disease samples or models against controls
Resource: http://sys-myo.rhcloud.com/

Up-regulated or higher (112):
Cacng1, Rab40b, Ipo4, Gypc, 2310010J17Rik, Psmd1, Rpl22, Psmd4, Tmem184c, Sqstm1, Tiparp, Psmc6, Gpx3, Smc5, Mal, Ngly1, Epm2aip1, Gng2, Cog6, Fabp4, Psmc3, Myh14, Capns1, Lgals1, Ddx46,
Tpr, Tep1, Mpz, Rps9, Cndp2, Snx10, Ahnak, Emb, Hdac6, Psmc2, Ufd1, Nucleolin, Ssu72, Syne1, Rab2a, Tbcb, Gas5, Frg1, Map1lc3a, Slc35b3, Pim1, Cul1, Sgk1, Spcs3, Ksr1,
Acvr2a, Ubr3, Eda2r, Ccndbp1, Psmd8, Fam219a, Sod1, Ift74, Ccr2, Stat5a, Gnl2, Abcc1, Nploc4, Mdrl, Mustn1, Zfp963, Impdh2-ps, 2310015A10Rik, Psma7, Mbp, Limd2, 1500015A07Rik, Gm4204, Id2, Smc4,
Pdlim3, Gpx1, DUSP13, Airn, Pxn, H6pd, Nt5dc1, Eif3c, Fa2h, Psmd3, Gpt2, Malsu1, Zwint, Pmp22, Nap1l1, Washc2, Enox2, Scn3b, Eif2b3, Arrdc3, Ugt8a, Hook2, Fgfbp3, Anxa7, Psmb4,
Exoc7, Eif3g, Akap11, Plp1, Cst3, Itga7, Xpa, Eif2s2, Nol3, Akip1, Ctxn3, Psmb1
